# A549 PFI-1 100NM 24H

Organism: Homo sapiens
Source: Enrichr library Sciplex Drug Perturbation Signatures 2025
Set type: genes differentially expressed after treatment with a drug or compound
Resource: https://jaspar.elixir.no/

Up-regulated or higher (499):
ABHD12, ACACA, ACADVL, ACAP2, ACOT9, ACSL3, ACTG1, ADAM17, ADGRG6, ADNP, AFTPH, AGR2, AHCTF1, AKR1B10, AKR1C1, AKR1C2, AKR1C3, ALDH1A1, ALDH3A1, ALG3, AMBRA1, ANAPC16, ANO10, ANXA7, AP2M1,
AP2S1, APLP2, APRT, AREG, ARFGEF1, ARHGAP17, ARID1A, ARL13B, ARL3, ATAD2B, ATF7IP2, ATM, ATP1B1, ATP2B1, ATP5F1C, ATP8B1, AURKA, AUTS2, AVEN, BAZ1A, BAZ1B, BCKDHB, BCL11B, BCL2L1, BICRAL,
BLM, BLOC1S1, BLTP2, BORCS5, BPTF, BRCA1, BTBD7, CA12, CALM1, CAMK2G, CAND1, CANX, CAVIN1, CBX5, CCDC88A, CCNF, CCNY, CCT4, CD151, CD2AP, CD81, CDC16, CDC42BPA, CDK6, CELF1,
CEMIP2, CENPE, CEP128, CEP152, CHD9, CHKA, CHORDC1, CIZ1, CKAP4, CKAP5, CLPTM1, CLPX, CNKSR3, CORO1C, COX15, COX7C, COXFA4, CREBBP, CRK, CRTAP, CSE1L, CTSD, DCBLD2, DDX50, DEK,
DENND4C, DEPDC1B, DERA, DERL2, DESI2, DHX29, DIAPH3, DIS3L, DLGAP3, DNA2, DRAP1, DSPP, DST, DTD1, DYNC1LI1, ECE1, EDEM3, EIF1, EIF2B4, EIF3B, EIF3K, EIF4G1, ELOC, ELOVL5, ELP2,
EMC10, EMSY, ENAH, ENOSF1, EPB41L3, ERBIN, ERC2, EREG, ESCO1, ESF1, ETV4, EXOC4, EXTL3, EYA4, FAF2, FANCM, FARP1, FARP2, FARSA, FARSB, FASN, FAT1, FBXO11, FBXW7, FDFT1,
FDPS, FGFR1OP2, FILIP1, FLNB, FNBP1L, FTH1, FTL, FUT8, G6PC3, GABRB3, GAN, GAPDH, GART, GCNT2, GDE1, GDI2, GEMIN5, GIGYF2, GJA1, GPATCH8, GPHN, GPR39, GPX2, GSPT1, GSTP1,
GTF2E2, HACD2, HDAC1, HEATR5A, HERC2, HJURP, HM13, HNRNPA2B1, HOMER2, HP1BP3, HSP90AA1, HSP90AB1, HSP90B1, HSPA4, IARS1, IGF1R, IGFBP6, IGSF3, IKBIP, IL17RA, ILF3, IMMP2L, IPO9, IQGAP1, IQGAP2,
IRF2, IRF2BP2, ITFG1, ITGB1, KARS1, KAT6A, KATNBL1, KIF11, KIF20B, KIF2A, KIF4A, KMT2A, KMT2D, KPNA4, KRT18, KRT8, KSR1, LAMA5, LARP4B, LBR, LCLAT1, LDHA, LDLR, LGALS12, LMBR1,
LOC112694756, LRP10, LSM14A, LXN, LYN, MAP3K20, MAP7, MAPK10, MAPKAP1, MARCHF7, MARCKS, MBD4, MBOAT7, MCU, MDN1, MED13L, MEGF8, METTL23, MGAT5, MGST1, MICAL3, MICU1, MKI67, MLEC, MORF4L2,
MPC2, MSL1, MTDH, MTERF3, MTPN, MUC5AC, MYADM, MYH9, MYL12A, MYO1B, MYO5C, MYO9B, NACA, NCAPD2, NCAPG2, NCOR1, NCOR2, NDUFS1, NEDD4L, NEIL3, NETO2, NFIB, NOP14, NOP58, NOTCH3,
NR3C1, NRF1, NRG2, NSD2, NSMAF, NSMCE2, NT5DC1, NUP214, NUP93, NUSAP1, OAZ1, OSBP, OSBPL8, P3H4, PALS2, PAPOLA, PARD6B, PARVB, PBX1, PBX3, PCGF5, PDCD6IP, PDE4B, PDE7B, PDIA6,
PFDN1, PFN1, PHACTR4, PHF14, PHGDH, PIGF, PIK3C2A, PKM, PLS3, PM20D1, POLR1A, POLR1B, POLR2A, POLR2L, PON2, PPP1CA, PPP1CB, PPP6R3, PRAG1, PRDX5, PRKD3, PRKDC, PRP4K, PRPF31, PRR11,
PRRC2C, PRSS23, PRSS3, PSMB7, PSMC5, PSPC1, PTMA, PTRH2, RAB10, RAB11A, RAB11FIP3, RAB35, RABL6, RANBP17, RAP1A, RAP1GAP, RBM25, RBM39, RBM6, RHOA, RHOF, RNF10, RPAIN, RPL12, RPL15,
RPL3, RPLP0, RPLP1, RPN1, RPN2, RPRD1A, RPS15, RPS16, RPS2, RPS3, RSF1, RSRC1, RTF2, RTN3, RTN4, S100A10, S100A6, SACK1D, SAE1, SAP30BP, SASH1, SCARB1, SCD, SEC31A, SEC61A1,
SEMA4B, SENP1, SEPTIN7, SERBP1, SERPINE1, SETBP1, SF3B2, SGO2, SH3BGRL, SIK3, SKIL, SLAIN2, SLC31A1, SLC37A3, SLC38A1, SLC38A10, SLC45A4, SLC4A4, SLC7A11, SLC7A7, SLF2, SLIT3, SLK, SMARCC1, SMC4,
SMURF1, SMURF2, SMYD3, SNRPB, SNX6, SOAT1, SOCS6, SOS1, SPATA17, SPICE1, SPPL3, SPTBN1, SPTLC2, SQLE, SRGAP2B, SRP54, SRPK2, SSR4, ST6GAL2, STAG2, STAM2, STARD7, STAT1, STAT3, STIM1,
STK24, STMN1, SUB1, SUCO, SUMF2, SYMPK, SYNGAP1, SYNGR2, SYNJ2BP, TACC3, TAF2, TBC1D5, TCF20, TENM3, TMBIM6, TMED4, TMEM131, TMEM181, TMEM245, TMPO, TMSB10, TNFRSF21, TNKS, TOB2, TOMM70,
TOP2A, TOR1AIP2, TPI1, TPM3, TPM4, TRAM2, TRAPPC8, TRIM66, TRIP11, TUBB, UBA2, UBAP2, UBE2E1, UBE2Q2, UBQLN1, UBTF, UCHL1, UGGT1, UNKL, USP37, UVRAG, VASP, VGLL4, VPS4A, WDR35,
WDR44, WDR70, WWC1, WWOX, WWP1, WWTR1, XPO1, XRCC2, YY1, ZBTB35, ZBTB38, ZCCHC2, ZCCHC7, ZFAND5, ZFP36L1, ZMYND8, ZNF107, ZNF277, ZNF280D, ZNF518A, ZNF618, ZNF638, ZNF800, ZNFX1

Down-regulated or lower (500):
AARS1, ABCC1, ABCC2, ABCC3, ABCC4, ABHD2, ABL2, ABR, ABTB3, ACYP2, ADGRE5, AGAP1, AGO3, AHCYL2, AHDC1, AHI1, AHNAK2, AK1, AKAP13, AKR1A1, AKT3, ALCAM, ANK3, ANKRD11, ANKRD17,
ANXA1, AOPEP, AP1G1, APP, APPBP2, APPL2, AQR, ARHGAP12, ARHGAP24, ARHGAP26, ARHGAP44, ARHGEF28, ARID4B, ARL15, ARL6IP5, ASAP1, ASCC3, ATG5, ATL3, ATOSA, ATP1B3, ATRN, AUH, BABAM2, BAIAP2L1,
BCAS1, BCAS3, BCAT2, BHLHE40, BICC1, BIRC6, BTAF1, CALU, CAMK1D, CAPZA2, CARHSP1, CARNMT1, CCAR1, CCDC57, CD109, CD63, CDC25C, CDH17, CDK12, CDK7, CEACAM19, CELSR1, CEP112, CERS6, CHD1,
CHST11, CHSY1, CLEC16A, CLIP2, CMIP, CMTM8, CNOT4, CNOT6, CNTN1, CNTNAP3B, COG5, COL4A5, COP1, CP, CPEB2, CPLX2, CPNE4, CPPED1, CRIM1, CRTAC1, CRTC3, CRY1, CSGALNACT1, CSNK1G1, CSTPP1,
CTBP2, CTPS1, CUX1, CXADR, CYB5B, CYP24A1, DBT, DENND1A, DENND4A, DENND5B, DHCR7, DHX32, DHX34, DIXDC1, DLG1, DNAH14, DOCK5, DPEP2, DTX2, DUSP4, DYNC1H1, DYNC2I1, EEIG1, EFNA5, EFTUD2,
EGLN1, EIF2AK2, EIF5, EIF5B, ELF2, ELL2, ELMO1, EML4, ENO1, EPAS1, EPB41L1, EPHX1, EPS8, ESYT2, ETV6, EXT1, FAF1, FAM107B, FAM193A, FBXO22, FCGBP, FCHSD2, FER, FGD6, FGFR1,
FGL1, FN1, FNBP4, FNDC3B, FOXM1, FRAS1, FRMD3, GALNT15, GAREM1, GATAD2B, GCC2, GCLC, GFPT1, GLIS3, GLS2, GPATCH4, GPBP1, GPCPD1, GRAMD1B, GULP1, GXYLT1, HADHA, HDAC8, HDGFL3, HDLBP,
HECW1, HELZ, HERC4, HIP1, HNRNPM, HPGD, IGSF1, IL15, ILF2, IPO11, IPO7, IRS2, ITGB5, KANSL1, KDELR1, KDM4C, KHDC4, KIFC3, KLF13, KLHL22, KRR1, KRT81, KYNU, LAMB1, LARGE1,
LGR4, LIMCH1, LIN9, LIPH, LPAR1, LPGAT1, LRMDA, LRRC23, LRRK1, LTBP1, MACROD2, MAGI2, MAML3, MAP1B, MAPK14, MAPK1IP1L, MAST4, MBTD1, MCPH1, MDM2, MED13, MEF2A, MESD, METTL16, MINDY2,
MITF, MKLN1, MLLT3, MLPH, MON2, MPG, MPRIP, MPZ, MRPL13, MSI2, MTA3, MTHFD1L, MTUS1, MYCBP2, MYLK, MYO10, MYO18A, MYO1D, MYO1E, MYO9A, MYOF, NBPF15, NCEH1, NCOA1, NCOA3,
NDUFAF6, NEDD4, NEK7, NELFB, NEO1, NF1, NFAT5, NFATC3, NFKB1, NFX1, NHSL1, NINL, NOSTRIN, NPAS2, NPEPPS, NRG1, NSUN6, NT5C2, NTN4, NUAK2, NUBPL, NUP35, NUP42, NUP88, NVL,
ODR4, OLA1, OPHN1, OSBPL1A, OSGIN2, OXSR1, PACS1, PACSIN2, PALLD, PAPPA, PAPSS2, PARD3, PARD3B, PARP4, PCDH9, PCNX2, PCNX4, PDE10A, PDE3A, PDE8A, PDGFD, PDLIM1, PEAK1, PHC3, PHIP,
PIAS1, PIK3CB, PLCB1, PLEKHA5, PLK2, PLPP1, PMEPA1, POLR3A, POU2F1, PPIB, PPM1B, PPP1R12B, PPP1R21, PPP2R5C, PPP3CA, PRG2, PRKAG1, PRKCA, PRKCE, PRKCSH, PROC, PRPF40A, PSD3, PSMD1, PTER,
PTGR1, PTK2, PTOV1, PTPRF, PTPRM, PUM2, QSER1, R3HDM1, RAB3B, RAB7A, RABGAP1, RACK1, RALA, RALGAPA1, RALGAPA2, RAP1B, RARRES1, RBFOX3, RBM20, RBM47, RBMS1, RBMX, RC3H2, RDH11, RDX,
RFX3, RGS20, RHPN2, RICTOR, RIN2, RMND5A, RNF111, RNF130, RNF19A, RNF213, RNF38, RNLS, ROBO1, RORA, RPL10A, RPL23, RPL29, RPS11, RPS8, RPSA, RSU1, SCFD2, SEM1, SEMA3A, SENP6,
SEPTIN6, SFTPA2, SGMS1, SH3D19, SH3PXD2A, SHANK2, SHMT1, SIN3A, SIPA1L3, SLC22A23, SLC25A12, SLC25A26, SLC25A43, SLC35B4, SLC39A11, SLC41A2, SLMAP, SLX4IP, SMAD2, SMARCC2, SMG6, SND1, SNRNP200, SNX14, SNX29,
SON, SPATA6L, SQSTM1, SREBF2, SRRM2, SSH1, STAT6, SVIL, SWAP70, SYNE1, SYT1, TACC1, TACC2, TALDO1, TAMM41, TANC2, TAOK1, TASOR, TASP1, TBC1D16, TBC1D8, TBCD, TCF7L2, TCOF1, TCP11L1,
TESC, TET3, TFCP2, TFPI, TFPI2, TGFBR3, THOC2, THSD4, TJP1, TKT, TM4SF4, TM9SF3, TMC5, TMCC1, TMEM161B, TMEM51, TMEM65, TMEM97, TMOD3, TMTC2, TNPO1, TNRC6A, TOGARAM1, TOM1L2, TP53BP1,
TP53BP2, TPX2, TTC17, TTC28, TUFM, TULP4, TUT4, TXLNG, UBASH3B, UBC, UBE2D2, UBE2D3, UBE2O, UBL4A, UBR4, UBXN4, UEVLD, USP3, USP36, USP47, VCAN, VCL, VEZT, VIM, VMP1,
VPS53, VSIG10, VWA8, WASF2, WASL, WDFY3, XPR1, XRCC4, YIPF4, ZBTB20, ZC3H3, ZFP36L2, ZFYVE9, ZHX2, ZMYM2, ZMYM4, ZMYM5, ZNF146, ZNF254, ZNF532, ZNF652, ZNRF3, ZSWIM7, ZXDC, ZZZ3
